Set: WNT1 OE human GSE26656 sample 2355
Species: Homo sapiens
Database: Enrichr library Gene Perturbations from GEO
Study: GSE26656
Set type: genes differentially expressed after knockdown, knockout, mutation or overexpression of the named gene
Resource: http://www.ncbi.nlm.nih.gov/geo/

Up-regulated or higher (361):
DSC3, GLI3, IL32, LPAR6, LHX8, LDB2, IL17RD, SUGCT, SLC35F1, CNIH3, XCL2, ID3, NTSR1, IFI27, HMCN1, DNM3OS, TFAP2B, IFI44L, SOX2, CAPN5, RRAD, SERPINF1, DOCK2, FLRT2, MYL9,
PDE4B, TBC1D19, SYTL5, MAML2, CFHR1, TSPAN13, C1orf53, ABTB3, INAVA, HLA-C, PAQR6, PRAG1, VANGL2, LOC100506718, CXXC5, SYT1, SPHAR, THUMPD3-AS1, LONRF2, PXDN, PCDHB7, GPX8, CHRNA9, SEMA3C, FEZ1,
NIBAN1, NPTX2, PITX2, MGAT5, EFNA4, RNF128, CCDC80, BARX1, LRFN5, TMEM117, PLPP4, ASS1, LGR6, RGL1, IFNE, WIPF1, COL8A2, COLEC12, PLAGL1, INTS6L, CNTN3, CEMIP2, LOC100131541, COL1A2, HNRNPU,
WNT1, NOX4, LYPD1, KIAA0040, THSD1P1, PLEKHO1, SALL1, FREM2, MSLN, FZD7, FRMD4B, ST3GAL5, HAS2, LOXL1, F2RL1, PLA2G4A, ECSCR, ILDR2, LUM, MEF2C, CD96, SH2D1B, STARD4, LOXL1-AS1, IFI16,
TMEM45A, PCDHA1, SYTL1, NEDD9, TENM1, BMP7, KISS1, GNG2, CPED1, PCDHB10, MUC15, MATN2, MORC4, IDH2, SDHAF4, PTN, ID2, HEY1, CPE, HHIP, DACH1, JAKMIP2-AS1, HSPA2, RNF182, MFAP4,
ACP5, CARD16, PCDHB6, NUAK1, SDC2, CPT1C, UGDH, SOX4, ZBED2, CCDC92, CDC42EP5, MSX2, TCF4, PALD1, DNAJC12, GCHFR, CXCL14, CHST11, MAGED1, COL5A1, IP6K2, VGLL3, MCC, GEM, TRIB2,
ID1, MRGPRF, STK32B, VCAN, SYNC, GLIPR2, FAM89A, TNFRSF19, CFH, PAPPA, GXYLT2, QPRT, SCN5A, CHST2, IRS1, SLC12A8, COL6A2, WIPI1, TUBB2B, ACTA1, OPN3, VAT1L, MIR31HG, ITPKA, PALM3,
NBEA, GLDC, MAP1LC3C, CSRP2, MARCKS, ST6GALNAC3, DPY19L3, CRISPLD1, LBH, UBE2E2, GLT8D2, GPX7, PCDHB2, IGFBP2, RBM20, SUSD5, SLC1A3, EPHA3, HS3ST3B1, MAB21L1, LSP1, MMP1, PPIC, C15orf62, FLRT3,
AGTR1, MIR181A2HG, LOC100505481, ZNF853, TNFRSF11B, NUDT11, COL16A1, REEP1, PKIA, KRTAP2-3, AK5, BST2, LOC100507248, POU2F3, TSHZ1, AKR1C3, LOC102606465, GRB10, MLPH, RFLNB, PCDHB16, GRIP1, LTBP2, KCNT2, COL6A3,
TRIM22, SOX11, SNAI2, BMP4, COL9A3, CGB5, WWC3, PTGS2, ADAMTS3, CMPK2, PKDCC, CFI, VASN, SMIM3, STRA6, ZNF431, MIRLET7D, COL4A1, CRACD, MOSPD1, PRKACB, RAB3B, IGFBP5, SORCS1, ZFPM2,
TMSB4X, IGDCC4, SERTAD4, DISC1, FAP, ANO4, OLFML3, ARID3A, FBLN1, LOC728061, IFITM1, SH3BP4, CAP2, MIR9-2HG, LIN28B, MLLT11, CCL2, SNCA, SLCO1B3, COX20, CTHRC1, ROBO1, DACT1, PPM1M, CTSK,
PCDHB15, CMTM8, CRISP3, PCDHB5, FGF13, IGFBP3, LYPD6B, AHRR, EFEMP2, DPYSL3, LIMD2, ANO3, EPM2AIP1, WTIP, NTS, RARB, NEFL, PRRX1, TNNC1, ATXN1, RHOBTB1, MEOX2, FXYD6, MMP9, GPR65,
PDGFD, RAB4A, NDRG4, MEX3B, TRIM6, JAKMIP2, PTPRZ1, TPM1, KCNS3, MMP10, GLUL, GAP43, CACNA2D4, MANF, AOPEP, ZNF618, C1orf198, ALPK2, CACNA2D3, DLX2, ITGA1, CYTL1, GPR137B, NINL, NRIP1,
NR2F1, JDP2, PDZRN3, LOC100505614, PCDHA9, MICAL1, PRICKLE2, CD99, SPRY2, SERPINE1, BEX4, QPCT, HOXB2, TM4SF18, WNT5A, BAMBI, MOXD1, AXIN2, KRCC1, CORO2B, ADGRB2, LIPG, TUBA1A, CYP24A1, DRC8,
LOC100510093, SETBP1, TENM2, TMTC2, IFIT1, IL7, HHIP-AS1, HLA-B, RCN3, COL1A1, TAFA2

Down-regulated or lower (238):
ADORA2B, IL7R, C3, CDCP1, COX7B2, LOC100288911, GRAMD1B, COL15A1, SRGN, MARCHF4, MOCOS, MOSMO, TFDP2, ATP13A3, PTPRM, THBS1, CPPED1, CXCL8, OR51B5, CTIF, GRAMD4, JADE3, LOC100289026, ETS2, NLK,
KAZN, CD68, LOC100507376, TRIB3, NLRP2, HBG2, NACC2, ALMS1-IT1, CCDC183, LOC283683, CD59, DYSF, NAP1L3, STC1, SRGAP1, GPRC5A, CD274, ADAMTS6, LINC01029, CCBE1, PIAS4, KCNJ8, SBSN, FBXL7, SMAD3,
FZD8, CRIM1, ATRN, MIR663AHG, TGM2, CSRP1, RGS2, PAQR5, LINC00473, SLC14A1, MGLL, AVPI1, DSEL, TMCC3, ARHGDIB, CA9, TGFA, HSPA6, ZCCHC2, DKK1, NXF2B, ESM1, PCGF5, SPANXC, SOCS6,
GKAP1, ACTRT3, FAM27C, SFTA1P, ADGRE5, PLAAT1, SLC68A1, CALB2, ELOA-AS1, SSX2, OSMR, SLC39A6, CCDC102B, CYRIA, MAVS, TMEM109, SERINC3, TRBC1, DMKN, ARHGAP26, PTPRR, GFPT2, C16orf54, OR51B4, EPDR1,
CD163L1, ADGRG6, FAM24B, SSX2B, KCTD12, SH2D2A, SGK1, PROSER2, MEST, ITM2A, VSTM1, RAP1A, IGF2R, LOC100288985, LOC339260, GALNT6, ELMO1, QNG1, P2RX5, LOC286052, PODXL, NFS1, CCN3, PCDH17, VCX2,
CT83, TMX3, GLCE, FBXO45, FAM50B, SPANXA1, ANKRD33B, AADACP1, LPAR3, G0S2, CD33, BOLA3-DT, IFI30, SPANXB1, DUSP5, PLCB4, FBXO6, PTX3, MPP1, IL24, LMAN1, CCN1, HBEGF, TMPRSS15, CPNE1,
SMOC1, PDE2A, STK26, SSX3, LOC100506761, FST, ESF1, MB21D2, KRT80, FOXR2, BASP1, BCAR3, SMKR1, ISG20, SSX1, HBE1, GPAT3, SERPINB7, MAGEB2, ITGA3, EFNA1, IL6, PAEP, UGCG, NHS,
RAP1GAP2, OTUD1, IRS2, KRT81, DMBT1, DUSP4, NDN, ZNF239, SH3GL2, ATP13A2, LOC100505727, SMCO4, NXF2, CTSD, HSPA1B, ANXA3, LAMB3, LOC284219, ANXA8, ULBP2, CTSL, ERMP1, TFPI, TMEM65, NNMT,
CYP2R1, CAPSL, HSPA1A, CLMB, GDF15, CPVL, TOX2, PPP1R26, ITPRIP, SULF2, KDSR, TBL1X, CT55, BCL9L, KIAA1671, PTPRF, TAF4B, EFEMP1, ABLIM3, TFPI2, NFE2L2, CDA, ARL14, HSD11B1, HSPB8,
NOG, GPX3, BEX2, NCEH1, THEM6, C19orf33, UCA1, AREG, SSX4, MET, LOC100506935, PLAU, FAM167B
